BRD-A18328003_GDC-0980_HS578T_24_h_10_um
Homo sapiens, Harmonizome dataset LINCS L1000 CMAP Signatures of Differentially Expressed Genes for Small Molecules

Set type: small molecule perturbation
Association: gene-small molecule associations by differential expression of gene following small molecule perturbation
Measurement: gene expression by L1000 assay

Increased expression (120):
1060P11.3 ADAMTS5 ADD3 ANGPTL2 ANKRD36B ARHGAP12 ASPN ATP9A BDH2 CAMLG CCNB1IP1 CCNG1 CDK19 CHI3L1 CIRBP CIZ1 CLEC2B COL18A1 CPSF1 CTSK CX3CR1 CYBRD1 DARS1 DCLK1 DCN
DEFB1 DLG5 DUSP22 DUSP6 EGR1 EIF3E EIF3G EIF4B ETV1 F13A1 F2R F2RL1 FOXO4 FXR1 FXYD2 GABRP GBP2 GPNMB GPRC5B GPX4 GULP1 GYPC H2AC25 HDAC6 HMGA2
HNMT HSD17B2 IGBP1 IRS1 ITM2A ITPR3 KLHL21 LEPR LETMD1 LGALS3 LHX2 MYO6 N4BP2L1 NCALD NISCH NONO NOP53 NOTCH2NLA NPC1 NPC2 NT5E OGT OPTN PDGFC PDGFRA
PDP1 PEG3 PHKA1 PHYH PRKCSH PROS1 QARS RNASET2 RPL36 RRAGD SAT1 SCD5 SCGB2A2 SELENOP SFRP1 SH3BGRL SH3YL1 SNCA SNHG32 SOD2 SOX4 SOX9 SPON2 SPRY4 SRPX
SSPN ST13 STX1A SULT1C2 SYNE3 TANK THYN1 TRIB2 TRPS1 TTC3 VAT1 VCAN VNN1 WDTC1 WWP1 ZNF277 ZNF292 ZNF451 ZNF83 ZSCAN18

Decreased expression (112):
TNNC1, SLC30A1, TMEM176B, CDC6, SLC16A3, KRT18, MSMB, PNP, ALDH2, GPX2, TARS1, SPOCK2, CTPS1, NEFH, CDH1, FOLR1, ICMT, SLPI, ELOVL6, FILIP1L, MYBL2, PFKFB3, PRPS1, CTSZ, CYP4B1,
DUT, TIMELESS, GNAS, PGAM1, ROBO1, P4HA2, PGK1, CXCL9, ATP2A2, XBP1, PSAT1, RRM2, STRA13, PRKCH, LIMCH1, CYCS, IGFBP2, WARS1, BNIP3, PLOD2, CKAP4, CYB5A, TIMM17A, CEACAM6, MMP12,
MARS1, ATP1B1, NDNF, XPOT, UGDH, TRIP13, FEN1, HSPB8, AQP3, IL7R, NEFL, SEL1L3, ACLY, SLC35B1, SDF2L1, TUBG1, YWHAE, CDC25A, TYMS, ENO1, CXCL10, NME1, SPTSSA, EIF5A, KRT7,
SCNN1A, LMNB1, EIF4EBP1, TARP, GINS1, MYCBP, L1CAM, SLC2A1, PDIA3, TCIM, LRRC59, COL5A1, ELAVL1, ASNS, TGFBI, POLE2, PHGDH, DTL, ALDH3A1, ACTC1, EGFL6, GALE, PCP4, DACH1, RGS1,
RANBP1, PHB1, TIGAR, MLLT11, PLAC8, PPP1R3C, IGHM, SNAP25, C1QBP, DDIT4, PYCR1, PCNA
